Set: LJP006 MDAMB231 3H-AT-7519-0.12
Species: Homo sapiens
Database: Enrichr library LINCS L1000 Chem Pert
Set type: genes differentially expressed after treatment with a drug or compound
Resource: https://clue.io/

Up-regulated or higher (36):
- AGR2 (anterior gradient 2, protein disulphide isomerase family member)
- ALDH1A1 (aldehyde dehydrogenase 1 family member A1)
- ALOX5 (arachidonate 5-lipoxygenase)
- ANK3 (ankyrin 3)
- ANO1 (anoctamin 1)
- ARG2 (arginase 2)
- ARMCX2 (armadillo repeat containing X-linked 2)
- BHLHE41 (basic helix-loop-helix family member e41)
- CPT1A (carnitine palmitoyltransferase 1A)
- CRISP3 (cysteine rich secretory protein 3)
- CSRP2 (cysteine and glycine rich protein 2)
- CYP4B1 (cytochrome P450 family 4 subfamily B member 1)
- GHR (growth hormone receptor)
- HLA-DPA1 (major histocompatibility complex, class II, DP alpha 1)
- HLA-DPB1 (major histocompatibility complex, class II, DP beta 1)
- HLA-DQA1 (major histocompatibility complex, class II, DQ alpha 1)
- HLA-DQB1 (major histocompatibility complex, class II, DQ beta 1)
- MPPED2 (metallophosphoesterase domain containing 2)
- MYO5C (myosin VC)
- NEFH (neurofilament heavy chain)
- NPTX2 (neuronal pentraxin 2)
- PECAM1 (platelet and endothelial cell adhesion molecule 1)
- PIR (pirin)
- PYCARD (PYD and CARD domain containing)
- RAB31 (RAB31, member RAS oncogene family)
- RAPGEF5 (Rap guanine nucleotide exchange factor 5)
- RGCC (regulator of cell cycle)
- SCNN1A (sodium channel epithelial 1 subunit alpha)
- STC1 (stanniocalcin 1)
- SULT1C2 (sulfotransferase family 1C member 2)
- TMSB15A (thymosin beta 15A)
- TPD52 (tumor protein D52)
- TSPAN12 (tetraspanin 12)
- TTC39A (tetratricopeptide repeat domain 39A)
- TUBA1A (tubulin alpha 1a)
- UCP2 (uncoupling protein 2)

Down-regulated or lower (61):
- ADM (adrenomedullin)
- ADRB2 (adrenoceptor beta 2)
- AREG (amphiregulin)
- ATF3 (activating transcription factor 3)
- BAMBI (BMP and activin membrane bound inhibitor)
- BTG2 (BTG anti-proliferation factor 2)
- C6orf62 (chromosome 6 open reading frame 62)
- CA1 (carbonic anhydrase 1)
- CCNF (cyclin F)
- CDCA4 (cell division cycle associated 4)
- CDK5R1 (cyclin dependent kinase 5 regulatory subunit 1)
- CDKN1B (cyclin dependent kinase inhibitor 1B)
- CHIC2 (cysteine rich hydrophobic domain 2)
- CLEC2B (C-type lectin domain family 2 member B)
- CNOT4 (CCR4-NOT transcription complex subunit 4)
- CREB1 (cAMP responsive element binding protein 1)
- CXCL10 (C-X-C motif chemokine ligand 10)
- CXCL11 (C-X-C motif chemokine ligand 11)
- DNAJA3 (DnaJ heat shock protein family (Hsp40) member A3)
- DNAJB1 (DnaJ heat shock protein family (Hsp40) member B1)
- DSP (desmoplakin)
- DUSP4 (dual specificity phosphatase 4)
- DUSP5 (dual specificity phosphatase 5)
- ENC1 (ectodermal-neural cortex 1)
- F3 (coagulation factor III, tissue factor)
- FAS (Fas cell surface death receptor)
- GBP1 (guanylate binding protein 1)
- GNAI1 (G protein subunit alpha i1)
- HOXA1 (homeobox A1)
- IER2 (immediate early response 2)
- IL1RN (interleukin 1 receptor antagonist)
- INSIG1 (insulin induced gene 1)
- IRS2 (insulin receptor substrate 2)
- JADE2 (jade family PHD finger 2)
- JUNB (JunB proto-oncogene, AP-1 transcription factor subunit)
- LAIR2 (leukocyte associated immunoglobulin like receptor 2)
- MAT2A (methionine adenosyltransferase 2A)
- MT1E (metallothionein 1E)
- NFIL3 (nuclear factor, interleukin 3 regulated)
- NIBAN1 (niban apoptosis regulator 1)
- NR4A2 (nuclear receptor subfamily 4 group A member 2)
- NRIP1 (nuclear receptor interacting protein 1)
- NUP62 (nucleoporin 62)
- PIK3R1 (phosphoinositide-3-kinase regulatory subunit 1)
- PURA (purine rich element binding protein A)
- RPP38 (ribonuclease P/MRP subunit p38)
- SCGB2A2 (secretoglobin family 2A member 2)
- SERPINB2 (serpin family B member 2)
- SFRP1 (secreted frizzled related protein 1)
- SFRP4 (secreted frizzled related protein 4)
- SGK1 (serum/glucocorticoid regulated kinase 1)
- SLC5A3 (solute carrier family 5 member 3)
- SPP1 (secreted phosphoprotein 1)
- TENT5A (terminal nucleotidyltransferase 5A)
- TGIF1 (TGFB induced factor homeobox 1)
- TLE1 (TLE family member 1, transcriptional corepressor)
- TNFSF10 (TNF superfamily member 10)
- TNFSF4 (TNF superfamily member 4)
- VCAN (versican)
- WEE1 (WEE1 G2 checkpoint kinase)
- ZFP36L2 (ZFP36 like 2 zinc finger CCCH-type)
